# BRD-K57282030_JW-7-24-1_HME1_24_h_3.33_um

Organism: Homo sapiens
Source: Harmonizome dataset LINCS L1000 CMAP Signatures of Differentially Expressed Genes for Small Molecules
Set type: small molecule perturbation
Association: gene-small molecule associations by differential expression of gene following small molecule perturbation
Measurement: gene expression by L1000 assay

Increased expression (78):
- 1060P11.3
- ABCA1 (ATP binding cassette subfamily A member 1)
- ABCC3 (ATP binding cassette subfamily C member 3)
- AHNAK2 (AHNAK nucleoprotein 2)
- ALDH3A2 (aldehyde dehydrogenase 3 family member A2)
- AMIGO2 (adhesion molecule with Ig like domain 2)
- APLP2 (amyloid beta precursor like protein 2)
- ASMTL (acetylserotonin O-methyltransferase like)
- BHLHE41 (basic helix-loop-helix family member e41)
- BTG1 (BTG anti-proliferation factor 1)
- CD14 (CD14 molecule)
- CD55 (CD55 molecule (Cromer blood group))
- CFD (complement factor D)
- CLU (clusterin)
- CPD (carboxypeptidase D)
- CPM (carboxypeptidase M)
- CTH (cystathionine gamma-lyase)
- CTSB (cathepsin B)
- DKK3 (dickkopf Wnt signaling pathway inhibitor 3)
- DNAJB2 (DnaJ heat shock protein family (Hsp40) member B2)
- DUSP4 (dual specificity phosphatase 4)
- ECHDC2 (enoyl-CoA hydratase domain containing 2)
- EGFR (epidermal growth factor receptor)
- EPN2 (epsin 2)
- FAXDC2 (fatty acid hydroxylase domain containing 2)
- FBLN1 (fibulin 1)
- FTH1 (ferritin heavy chain 1)
- G0S2 (G0/G1 switch 2)
- GABARAPL1 (GABA type A receptor associated protein like 1)
- GALC (galactosylceramidase)
- GM2A (ganglioside GM2 activator)
- GNLY (granulysin)
- GPR137B (G protein-coupled receptor 137B)
- GPX4 (glutathione peroxidase 4)
- GRN (granulin precursor)
- H2AC25 (H2A clustered histone 25)
- HBP1 (HMG-box transcription factor 1)
- IDS (iduronate 2-sulfatase)
- IL1B (interleukin 1 beta)
- IRS2 (insulin receptor substrate 2)
- KCNMA1 (potassium calcium-activated channel subfamily M alpha 1)
- KDM5D (lysine demethylase 5D)
- KIF5C (kinesin family member 5C)
- LGALS3 (galectin 3)
- LOC100505650
- MAFF (MAF bZIP transcription factor F)
- MET (MET proto-oncogene, receptor tyrosine kinase)
- MGLL (monoglyceride lipase)
- MLPH (melanophilin)
- MME (membrane metalloendopeptidase)
- MMP1 (matrix metallopeptidase 1)
- MTSS1 (MTSS I-BAR domain containing 1)
- MXI1 (MAX interactor 1, dimerization protein)
- NAMPT (nicotinamide phosphoribosyltransferase)
- NOP53 (NOP53 ribosome biogenesis factor)
- NPC1 (NPC intracellular cholesterol transporter 1)
- NR4A2 (nuclear receptor subfamily 4 group A member 2)
- NUPR1 (nuclear protein 1, transcriptional regulator)
- PABPC4 (poly(A) binding protein cytoplasmic 4)
- PLEKHA5 (pleckstrin homology domain containing A5)
- POLR1D (RNA polymerase I and III subunit D)
- PYGB (glycogen phosphorylase B)
- RARRES1 (retinoic acid receptor responder 1)
- RNASET2 (ribonuclease T2)
- SAT1 (spermidine/spermine N1-acetyltransferase 1)
- SCGB1D2 (secretoglobin family 1D member 2)
- SLC16A6 (solute carrier family 16 member 6)
- SOD2 (superoxide dismutase 2)
- SPG11 (SPG11 vesicle trafficking associated, spatacsin)
- SPOCK1 (SPARC (osteonectin), cwcv and kazal like domains proteoglycan 1)
- SQSTM1 (sequestosome 1)
- SSPN (sarcospan)
- ST6GALNAC2 (ST6 N-acetylgalactosaminide alpha-2,6-sialyltransferase 2)
- TFPI (tissue factor pathway inhibitor)
- TPP1 (tripeptidyl peptidase 1)
- TSC22D3 (TSC22 domain family member 3)
- VNN1 (vanin 1)
- ZNF277 (zinc finger protein 277)

Decreased expression (86):
- AURKA (aurora kinase A)
- CENPE (centromere protein E)
- DAG1 (dystroglycan 1)
- ADI1 (acireductone dioxygenase 1)
- MCM10 (minichromosome maintenance 10 replication initiation factor)
- GTSE1 (G2 and S-phase expressed 1)
- PBK (PDZ binding kinase)
- FEN1 (flap structure-specific endonuclease 1)
- H4C3 (H4 clustered histone 3)
- SMC2 (structural maintenance of chromosomes 2)
- LIMA1 (LIM domain and actin binding 1)
- NRN1 (neuritin 1)
- VRK1 (VRK serine/threonine kinase 1)
- LUM (lumican)
- DEPDC1 (DEP domain containing 1)
- MELK (maternal embryonic leucine zipper kinase)
- AURKB (aurora kinase B)
- IGL (immunoglobulin lambda locus)
- NEIL3 (nei like DNA glycosylase 3)
- GRIA2 (glutamate ionotropic receptor AMPA type subunit 2)
- SPC25 (SPC25 component of NDC80 kinetochore complex)
- NR2F2 (nuclear receptor subfamily 2 group F member 2)
- LYZ (lysozyme)
- CDC42 (cell division cycle 42)
- KIF23 (kinesin family member 23)
- CDKN3 (cyclin dependent kinase inhibitor 3)
- UBE2S (ubiquitin conjugating enzyme E2 S)
- HMMR (hyaluronan mediated motility receptor)
- DDIT4 (DNA damage inducible transcript 4)
- CDK1 (cyclin dependent kinase 1)
- NUSAP1 (nucleolar and spindle associated protein 1)
- PLOD2 (procollagen-lysine,2-oxoglutarate 5-dioxygenase 2)
- IGFBP4 (insulin like growth factor binding protein 4)
- PHGDH (phosphoglycerate dehydrogenase)
- CKS1B (CDC28 protein kinase regulatory subunit 1B)
- CDC20 (cell division cycle 20)
- SMC4 (structural maintenance of chromosomes 4)
- TACC3 (transforming acidic coiled-coil containing protein 3)
- BUB1 (BUB1 mitotic checkpoint serine/threonine kinase)
- PARP2 (poly(ADP-ribose) polymerase 2)
- SERPINH1 (serpin family H member 1)
- SKP2 (S-phase kinase associated protein 2)
- CDCA8 (cell division cycle associated 8)
- YKT6 (YKT6 vesicular SNARE protein)
- TPX2 (TPX2 microtubule nucleation factor)
- HOXC6 (homeobox C6)
- TIMELESS (timeless circadian regulator)
- FOXM1 (forkhead box M1)
- UBE2C (ubiquitin conjugating enzyme E2 C)
- SHCBP1 (SHC binding and spindle associated 1)
- ASPM (assembly factor for spindle microtubules)
- BEX3 (brain expressed X-linked 3)
- EZH2 (enhancer of zeste 2 polycomb repressive complex 2 subunit)
- MYBL2 (MYB proto-oncogene like 2)
- TOP2A (DNA topoisomerase II alpha)
- NCAPG (non-SMC condensin I complex subunit G)
- MKI67 (marker of proliferation Ki-67)
- LMNB2 (lamin B2)
- LTF (lactotransferrin)
- GAS1 (growth arrest specific 1)
- CDC25A (cell division cycle 25A)
- KIF18B (kinesin family member 18B)
- IFI44 (interferon induced protein 44)
- NET1 (neuroepithelial cell transforming 1)
- CENPA (centromere protein A)
- CNN3 (calponin 3)
- DLGAP5 (DLG associated protein 5)
- PCLAF (PCNA clamp associated factor)
- KIF20A (kinesin family member 20A)
- CENPF (centromere protein F)
- CCNB2 (cyclin B2)
- PRC1 (protein regulator of cytokinesis 1)
- CBR3 (carbonyl reductase 3)
- RACGAP1 (Rac GTPase activating protein 1)
- ELAVL1 (ELAV like RNA binding protein 1)
- GATA3 (GATA binding protein 3)
- PLK1 (polo like kinase 1)
- CDCA3 (cell division cycle associated 3)
- CCNA2 (cyclin A2)
- CCL19 (C-C motif chemokine ligand 19)
- TWF1 (twinfilin actin binding protein 1)
- CKS2 (CDC28 protein kinase regulatory subunit 2)
- BIRC5 (baculoviral IAP repeat containing 5)
- NEK2 (NIMA related kinase 2)
- GBP1 (guanylate binding protein 1)
- PLAC8 (placenta associated 8)
